Gene list: CPC004 VCAP 6H-protriptyline hydrochloride-10.0
Species: Homo sapiens
Database: Enrichr library LINCS L1000 Chem Pert
Set type: genes differentially expressed after treatment with a drug or compound
Resource: https://clue.io/

Up-regulated or higher (26):
- ACSF2 (acyl-CoA synthetase family member 2)
- AMZ2 (archaelysin family metallopeptidase 2)
- AOX1 (aldehyde oxidase 1)
- ARHGAP28 (Rho GTPase activating protein 28)
- ASCL1 (achaete-scute family bHLH transcription factor 1)
- BATF (basic leucine zipper ATF-like transcription factor)
- CA12 (carbonic anhydrase 12)
- CACYBP (calcyclin binding protein)
- CCL5 (C-C motif chemokine ligand 5)
- CCR9 (C-C motif chemokine receptor 9)
- CEP68 (centrosomal protein 68)
- CLU (clusterin)
- CPNE1 (copine 1)
- DEFB1 (defensin beta 1)
- DSG2 (desmoglein 2)
- EP400 (E1A binding protein p400)
- FMO2 (flavin containing dimethylaniline monoxygenase 2)
- H4C4 (H4 clustered histone 4)
- IDH2 (isocitrate dehydrogenase (NADP(+)) 2)
- LOXL1 (lysyl oxidase like 1)
- MSH6 (mutS homolog 6)
- NAXD (NAD(P)HX dehydratase)
- NOTCH1 (notch receptor 1)
- NR0B1 (nuclear receptor subfamily 0 group B member 1)
- PLEKHH3 (pleckstrin homology, MyTH4 and FERM domain containing H3)
- SLC35F2 (solute carrier family 35 member F2)

Down-regulated or lower (19):
C1orf21, RPA1, NREP, COL4A3, DVL2, PIGF, REEP4, IGFBP2, CILP, SLC1A1, RREB1, GATA3, NPEPL1, WSB2, DKFZP434A062, WNT7A, DUSP10, NPRL3, CD7
